Organism: Homo sapiens
Source: Enrichr library LINCS L1000 Chem Pert Consensus Sigs
Set type: genes differentially expressed after treatment with a drug or compound
Resource: https://maayanlab.cloud/sigcom-lincs/#/Download

Up-regulated or higher (246):
FPGS, TF, ZNF43, ZBTB16, ITGB4, HPCAL1, LRRC41, TESK1, ARHGDIA, SPTBN1, PUF60, CAVIN3, CD38, HAPLN1, MMP7, MYOF, FBP1, FGF1, PNMA8A, ACP2, TGFBI, ACAA1, CD151, MME, PIK3R1,
TCIRG1, CD74, CRYBG1, SRGN, NDRG3, SNCAIP, MT1E, RBP4, TNFSF10, CD53, ZNF589, AUH, PLEKHF1, CNDP2, HLA-F, ZNF586, CD1B, TGFB1, HLA-B, CIAO3, TCAF1, AIM2, FSD1, PTN, PAGE4,
FZD6, SHB, CALR, DUSP11, BCL6, STIP1, DCXR, PMM2, ATP6V0E2, NUCB1, SFTPC, HERPUD1, BCAT1, RAB29, ARHGEF3, EXT1, SLIT2, RAB20, DPP4, CITED1, AKR1C3, FAH, ANPEP, LPAR6, TMEM259,
ELL2, BAX, CPM, IRF9, WNT5B, RAB11FIP1, GNAS, ARMCX6, P4HTM, PAFAH1B1, ZEB1, BCAM, LPL, PMF1, GRHPR, SLC2A5, SUPV3L1, TES, CLP1, NXN, HNRNPL, GANAB, AP1S1, CDC42, SEL1L,
CD1E, SCRG1, DIPK1A, MPPED2, APBB2, SCARB2, RAB3B, XPC, PAMR1, LMNB1, VPS72, SNX7, TOX, NMT2, GNA15, DCTN3, DLST, IFNGR1, CANT1, SHC1, BAG3, SERPINA3, POU2AF1, CTSZ, PLPPR1,
LAPTM5, RNH1, IRF4, SERPINB9, CNN2, PLCB1, DPYD, SLC2A4RG, GATA2, KLK2, FASN, EVL, HACD1, CDK19, ABHD4, GYS1, BHMT2, MSMB, OGFOD3, ANP32A, FOXC1, TGM2, XPO7, SFRP1, NES,
PRR16, RPP38, PAPSS1, PRPF19, TYMS, CX3CL1, CD177, ATP9A, SOX9, TREM2, KRT5, IGSF1, GABRP, SUB1, CCDC86, PSMD5, MFAP2, SIRT3, EIF4G1, PCNA, FKBP5, KRT14, MCCC2, TACC1, FOXO3,
ARID4B, CASP2, HOXB6, DENND1B, TSEN34, CCND2, EPAS1, RGCC, SEC14L1, ANOS1, GJA1, CD86, FTO, HYOU1, ENTPD1, ARG2, PDAP1, RHOH, ELANE, MRPS2, MARK4, SCRIB, TFAP2C, TGIF2, GPAA1,
TGFB1I1, MT2A, ALDH2, KCTD12, ENPP2, SH3GLB2, SCGB1A1, ITGA6, LRRN3, VTCN1, PTCH1, PRMT1, RAD23B, HOXA11, RIN2, FEZ1, HEY1, HBD, ADA2, EFR3A, CDK9, NCAPD3, ZNF512B, MEX3D, NEDD9,
SLC17A9, THSD7A, STAM, PGC, EXOSC4, STT3A, SLC39A4, PRKCA, MDFIC, ADAM9, RAB8A, NLRP2, TXNIP, PCLAF, CAVIN1, MBOAT7, NAT1, ACTB, MEIS2, MSX1, MRC2

Down-regulated or lower (248):
ABLIM1, ACKR3, ACSM3, ACTA1, ACTC1, ADAMTS1, ADCY9, ADGRG6, ADH1C, AEBP1, AGR2, AHNAK2, AIDA, AKR1B10, AMMECR1, ANK2, APOLD1, ARPP19, ASPA, ASPH, ASS1, ATF3, ATG3, ATP2B1, ATP6V1E1,
BEX1, BMP2, CA12, CACNA1A, CBX5, CCL2, CCL20, CCN5, CD55, CD69, CDC25B, CDC45, CDH1, CEACAM5, CEACAM6, CEP350, CHGB, CHN2, CHST1, CLCA1, CLEC2B, CLIP3, COL14A1, COX6B1, CRIP1,
CRISP3, CST7, CX3CR1, CXADR, CXCL1, CXCL14, CXCL3, CYCS, CYFIP2, CYP4F3, DCLK1, DDAH1, DFFB, DGKD, DIAPH2, DLK1, DNAJC12, DUSP1, DUSP3, EGR3, EIF3D, ELF3, ENO3, EPHA4, EPHX1,
EPS8, ETNPPL, FCGBP, FOSB, FXYD3, GATM, GCH1, GDF15, GNG11, GNG12, GOLT1B, GPI, GPM6B, GPNMB, GPRC5A, GPX2, GRB10, GREM1, GSTM3, GZMA, HAL, HBB, HEATR1, HEPH, HMG20B,
HPGD, HSPA2, HSPB8, IDO1, IGFBP5, IL1RN, IL7R, INSM1, ITGA4, ITGAE, KCNJ15, KIAA0753, KIF5C, KLF2, KRAS, KRT20, LCK, LGALS4, LGR5, LTBP1, LYST, M6PR, MAFB, MANSC1, MCTP1,
MFAP4, MGLL, MGP, MMP8, MRPL40, MUC5B, NAV2, NCAM1, NDN, NDUFA6, NEBL, NFE2L2, NID2, NKG7, NLGN4X, NOSIP, NPIPB3, NPTXR, NPY1R, NR1I2, NR4A1, NR4A2, NRN1, NT5E, NTRK2,
NTS, NUP58, NUPR1, OGDHL, OLFM1, PAIP2B, PAN2, PARP8, PBLD, PCLO, PCSK1, PDE1A, PDLIM5, PDZK1IP1, PEG3, PENK, PGBD5, PHKG2, PIK3C3, PLAC8, PLCB4, PLN, PLPP2, PLS1, PLS3,
PNMA2, POLR2I, PPM1H, PRODH, PRPF40A, PRUNE2, QPCT, RAP1GAP2, RCN1, RHOB, RNF128, RPS4Y1, S100A12, S100A14, S100A7, S100A9, S100P, SAP18, SAT1, SCG2, SCG5, SCNN1A, SEL1L3, SELENBP1, SELENOW,
SERPINB2, SERPINE2, SERPINI1, SKAP2, SLC16A6, SLC27A2, SLC35G2, SLC38A1, SLC39A8, SPAG1, SPART, SPINK1, SPINK5, SPRR1B, SRPX2, STAG2, STK26, SYNE1, TBCB, TCIM, TCN1, TFF1, TFF3, TGFA, TMC5,
TMEM147, TNFAIP6, TNNT1, TOB1, TOX3, TPPP3, TPSAB1, TPSB2, TSPAN8, TST, TTC19, TUBB2B, TXNDC9, TYRP1, UPK1A, WFDC1, XPOT, ZBTB18, ZDHHC11, ZEB2, ZIC1, ZNF106, ZNF160

Gene set: Troxipide
